# 3hr triazolam

Organism: Rattus norvegicus
Source: Enrichr library TG GATES 2020
Set type: genes differentially expressed in rat or human cells and tissues after a compound
Resource: https://toxico.nibiohn.go.jp/english/

Genes (68):
Aox1, Arhgef37, Bcl6, C1h19orf48, Ccl26, Ccnl2, Chd1l, Cirbp, Clec4m, Coq10b, Ctdspl, Det1, Epb41, Eva1a, Fam184a, Fam20c, Fbxl17l1, G6pc2, Gadd45g, Got1, Hexim1, Hjv, Hsd17b2, Hycc2, Id4,
Ier2, Inhba, Klf11, LOC100909928, LOC100912041, LOC102554026, Lum, Mfhas1, Mga, Msln, E2f2, Nfe2, Pdk4, Pdp2, Per2, Pgm2l1, Pmepa1, Pold3, Ppp1r26, Prps2, RBM12B1, Rell1, Rnf144a, RT1-Ba, Sds,
Siglecf, Slc10a2, Slc13a4, Srsf5, Srxn1, Ssx2ip, Taf1d, Tcf7l2, Tnfaip8l1, Trib1, Tsc22d1, Tstd1, Ttpal, Unc5cl, Vps13c, Xiap, Xk, Zcchc7
